Organism: Homo sapiens
Source: Enrichr library LINCS L1000 Chem Pert
Set type: genes differentially expressed after treatment with a drug or compound
Resource: https://clue.io/

Up-regulated or higher (55):
- BBOX1 (gamma-butyrobetaine hydroxylase 1)
- C1orf116 (chromosome 1 open reading frame 116)
- CALD1 (caldesmon 1)
- CBLB (Cbl proto-oncogene B)
- CFB (complement factor B)
- CLIC5 (CLIC family member 5)
- CLU (clusterin)
- CRYAB (crystallin alpha B)
- CYP4B1 (cytochrome P450 family 4 subfamily B member 1)
- DHCR24 (24-dehydrocholesterol reductase)
- DHRS3 (dehydrogenase/reductase 3)
- DOK5 (docking protein 5)
- EAPP (E2F associated phosphoprotein)
- EFNA1 (ephrin A1)
- FDFT1 (farnesyl-diphosphate farnesyltransferase 1)
- FOLR1 (folate receptor alpha)
- FYN (FYN proto-oncogene, Src family tyrosine kinase)
- GPC1 (glypican 1)
- GSTM3 (glutathione S-transferase mu 3)
- HBP1 (HMG-box transcription factor 1)
- HMG20B (high mobility group 20B)
- HMGCS1 (3-hydroxy-3-methylglutaryl-CoA synthase 1)
- HSPB8 (heat shock protein family B (small) member 8)
- ID4 (inhibitor of DNA binding 4)
- IGFBP3 (insulin like growth factor binding protein 3)
- KLHL24 (kelch like family member 24)
- KLK10 (kallikrein related peptidase 10)
- KLK7 (kallikrein related peptidase 7)
- LAPTM4B (lysosomal protein transmembrane 4 beta)
- LBH (LBH regulator of Wnt signaling pathway)
- LDOC1 (LDOC1 regulator of NFKB signaling)
- LOC100505650
- MAGEA3 (MAGE family member A3)
- MBNL2 (muscleblind like splicing regulator 2)
- MGP (matrix Gla protein)
- MSMO1 (methylsterol monooxygenase 1)
- MYL9 (myosin light chain 9)
- NEBL (nebulette)
- NEDD9 (neural precursor cell expressed, developmentally down-regulated 9)
- NFKBIA (NFKB inhibitor alpha)
- NNMT (nicotinamide N-methyltransferase)
- NPR1 (natriuretic peptide receptor 1)
- NPR3 (natriuretic peptide receptor 3)
- PNRC1 (proline rich nuclear receptor coactivator 1)
- SCGB1D2 (secretoglobin family 1D member 2)
- SCNN1A (sodium channel epithelial 1 subunit alpha)
- SERPINE1 (serpin family E member 1)
- SPINK1 (serine peptidase inhibitor Kazal type 1)
- TGFBR3 (transforming growth factor beta receptor 3)
- TPM1 (tropomyosin 1)
- TPM2 (tropomyosin 2)
- TUBB6 (tubulin beta 6 class V)
- VTCN1 (V-set domain containing T cell activation inhibitor 1)
- YPEL5 (yippee like 5)
- ZFP36 (ZFP36 zinc finger CCCH-type)

Down-regulated or lower (32):
ANO1, BNIP3, CA2, CDC45, CDCA4, CENPU, CPVL, DLGAP5, EPN2, FABP5, FAM3C, FEN1, FOSL1, H3-3B, HMGA2, HSPA8, LYZ, MCM6, MTHFD1, MUC5B, PCNA, PHLDA1, PLAUR, POLE2, PRIM1,
RANBP1, RASA1, RFC4, STC1, SUV39H1, TFRC, UBE2C

Gene set: LJP005 MDAMB231 24H-PD-184352-10
